CRCGN013_HEPG2_24H:P01
Homo sapiens, Harmonizome dataset Carcinogenome Chemical Perturbation Carcinogenicity Signatures

disulfiram 40.0 um perturbation at 24 h in HEPG2 (Carcinogenome)

Set type: small molecule perturbation
Association: gene-small molecule perturbation associations by differential expression of gene following small molecule perturbation
Measurement: gene expression by L1000 assay

Increased expression (195):
CNPY3, CDPF1, HSPA1A, LRP10, CTSL, TIMP2, ANO1, NR1H2, ALAS1, E2F2, INPP1, FOSL1, MCOLN1, CLPX, MVP, TUBB6, LOC122526780, MMP1, BZW2, ABHD4, P4HTM, POLD4, TXNRD1, RAB11FIP1, DYNLT3,
CBR3, ASCC3, PHKA1, GRB10, EGR1, STX1A, MOK, NR3C1, FRS2, IER3, CDK7, RRAGA, LPAR2, MICALL1, PRAF2, RELB, CASC3, SOX4, GNAI1, NFKBIE, TERF2IP, TWF2, CXCL2, GOLT1B, FOXO3,
GADD45B, DNM1, DHX29, SNAP25, S100A4, STIMATE, BACE2, MLLT11, ZNF432, TRIB1, GTF2A2, GLRX, CHMP6, PSMD2, SHB, DUSP14, BLCAP, SLC35F2, LIF, BATF, PRKCH, TOMM34, TAC4, BAD, NFKBIB,
LSR, RALB, MYC, FIS1, PPARG, SACM1L, EMP1, YIPF3, ECD, SSBP2, DNTTIP2, CYCS, EML3, NDEL1, MSRA, ADGRE5, ABCC5, LGALS8, TMEM109, JADE2, NIBAN1, RRS1, PIGH, LTBR, EMP3,
DNM1L, TICAM1, SLC75A1, ZNF428, CAVIN1, PROCR, MX1, CCDC86, NLRP2B, UPP1, USP7, TSSC4, ZNF589, EPHA2, MMP2, BAG3, MYOF, MAP7D1, HSPA1B, ANGPTL4, H2BC12, TIAM1, IL5, PPY, HOPX,
MAFF, STX4, AKAP12, DDX23, GATA2, TCTA, ADA, RTCA, UBE2H, AHNAK2, CD2AP, PLSCR1, RHBDF1, ELF4, ZNF350, TFPT, HOXB2, IKBKE, HDGFL3, CDK17, ACKR1, PRKD2, KAT2A, TRPV2, GIPC1,
PRPF3, HERC6, PRKCD, MEF2B, FRMD4B, BUD31, JMJD6, ASDURF, ANXA1, CSK, VPS37B, WWTR1, MBNL1, IL4R, BECN1, IFI16, CLIP4, ATP1B1, TREM2, SOX15, IFT20, STYK1, NRP1, AMPD2, TMCO1,
NGF, LPXN, PLEKHF1, LY6D, CTTN, ZNHIT6, ACOT9, BYSL, FOSB, GADD45G, SSX1, OBP2A, GPR68, IGFBP4, CPSF4, ARPC1B, ICOS, IFI35, PSMD14, NAMPT

Decreased expression (279):
PECR, ISOC1, FGFR4, RPS4Y1, B4GAT1, ETFB, HERPUD1, PPP2R3C, FDFT1, COG2, CEBPA, HSD17B11, TCTN1, SOAT2, GNAS, C5, HMGCS1, DENND2D, C2CD5, NT5DC2, PYGL, A1CF, PGM1, ABCB6, OXA1L,
ZW10, COG7, HMGCR, ADI1, DECR1, GAA, NIPSNAP1, FAIM, SLC2A6, SLC37A4, UGDH, AHSG, PCK2, LSM6, AGL, PSRC1, DERA, AMBP, DSG2, ALDOC, IARS2, NGRN, IDH1, SCD, ANKRD10,
RPS5, CNDP2, APOH, ITIH2, FABP1, SATB1, HADH, APOA2, APOB, APOM, G3BP1, RIDA, GLOD4, SULT2A1, PSME1, APOC3, SLC5A6, GDPD5, TNFRSF21, CDKN1B, SERPINC1, PRCP, MPC1, PSMG1, MTARC1,
ALDH7A1, TARBP1, PIPOX, IDI1, DHCR7, LDHD, HMGA2, UGT2A3, SCARB1, ATP5PD, TMEM97, SLC29A2, CALM3, ECH1, RMI1, PCNA, NVL, ATRAID, ASGR1, ZDHHC6, LYRM1, ADH6, ILK, ITIH3, UXT,
AGMAT, EHHADH, ORM2, ERLIN1, MAT1A, GMCL1, KLHDC2, ORM1, OGFOD1, PCCB, HSD17B7, CPB2, VIL1, KHK, EBAG9, MSMO1, CEBPD, PYCR1, DENND10, SERPINA7, FBF1, SPDEF, CIRBP, CASP3, NHEJ1,
AP3S1, NOP53, FOXRED2, R3HDM2, ARID4A, COX15, MVD, PBLD, RYK, SLC25A10, CHEK1, MTCH2, SHMT1, FGL1, SULT1A2, LRP3, ZNF318, LIPC, SERPINF2, DUSP9, DHCR24, SERPINA10, CHMP4B, MDH1, PAH,
FCHSD2, SLC25A20, NCAPG2, USP6NL, GPX4, PTPRK, AP3S2, RUVBL1, NFRKB, ARID5B, SLC17A2, MPST, UPB1, UAP1L1, RNF130, PCYT2, GSTZ1, PROS1, CDC20, POLR1G, GLYAT, PIP4K2B, RBKS, GRID1, SERPINA6,
PNPLA3, NR2F6, MBL2, VTN, AP1AR, SAA4, MYBL2, APOA1, AKR7A2, ABCC6, SLC2A2, SORT1, TEX2, MCM4, CANX, DDX3Y, EML4, DSN1, UROS, FZD4, LBR, CDT1, AURKB, EIF3L, SLC25A13,
THYN1, NR0B2, CHKA, DFFB, GTF2E1, EPB41L2, KIF2C, EEF1B2, NR1H4, VPS33A, NUP93, ASGR2, CELSR2, QPRT, PEX11A, ZNF747, CUTC, MAOB, ERBB2, FGG, MTTP, CBR4, BLM, ZNF83, SERPIND1,
DHRS7B, SLC30A10, GYG2, TF, PAPSS2, SERPINA4, AUNIP, CHRNA5, ZNF274, FGA, LEFTY1, CCP110, POLR2I, TCTN2, NEK4, TMEM209, ROCK2, CCL16, TBC1D10C, SPTSSA, TBC1D16, ERBB3, AGXT, ALDH1B1, XYLT1,
PSIP1, ASS1, MEP1A, ABCB1, ATP7B, AGAP1, ATP5F1A, EIF4EBP2, TRIM24, RBP4, TRMT61B, RHOBTB1, CCL20, RPL11, UQCRB, ABCG5, DENND5A, MYL9, TCEAL4, HPD, TMEM184C, ZNF835, NKAPD1, SERPINA1, PSPH,
SH3D19, ZG16, ALDH4A1, PPID
